Set: SEC62
Species: Homo sapiens
Database: Harmonizome dataset CM4AI KOLF21J CRISPRi Gene Perturbation Atlas
Description: SEC62 homolog (S. cerevisiae). The Sec61 complex is the central component of the protein translocation apparatus of the endoplasmic reticulum (ER) membrane. The protein encoded by this gene and SEC63 protein are found to be associated with ribosome-free SEC61 complex. It is speculated that Sec61-Sec62-Sec63 may perform post-translational protein translocation into the ER. The Sec61-Sec62-Sec63 complex might also perform the backward transport of ER proteins that are subject to the ubiquitin-proteasome-dependent degradation pathway. The encoded protein is an integral membrane protein located in the rough ER. [provided by RefSeq, Jul 2008] (NCBI Entrez Gene Database, 7095)
Set type: gene perturbation
Association: gene-gene perturbation associations by differential expression of gene A following perturbation of gene B
Measurement: gene expression by RNA-seq

Increased expression (343):
MYBPC1, THEMIS, PDF, FLNC, ADAM7, RUMY3, GOLGA6B, RHOXF2, RBP5, NEK4, AKAP10, PARD3, BSND, ECEL1, UQCRHL, BTC, AOC3, INHBC, ABCC6, KBTBD12, KYNU, GRIN2C, SLC22A6, FNDC11, NPM2,
CEBPA, SEZ6L, MLANA, TMEM121B, ZNF804B, C11orf42, PLEKHG1, RNF130, FCHSD2, TMEM225, UGT1A8, FTO, TTC21A, TRIM17, FER1L6, SOX10, SIX1, BTK, SELPLG, PARP2, NPAP1, FAM167B, WDR87, ALG1L2, FGF20,
UPK3A, SERPINA10, CHADL, APOOL, CCNJL, TICAM1, TDRD6, TDRD1, LCN10, WSB1, KCNE4, KCNE2, PSCA, DIO1, NUDT18, COL15A1, IDUA, B3GNT8, CDK19, MDH1B, TTC6, MYO1A, RPL3L, BUB1B, AMTN,
UST, PDZD9, MSS51, KCNJ8, RSPO3, MFAP5, SLC23A1, HCRTR2, REN, SLC39A5, RFPL2, TNFAIP3, HAS3, HAS1, GADL1, THSD1, CIMAP1A, ALX3, VN1R1, KCNQ4, ASB11, FMO1, PDC, C20orf202, GIPR,
IGSF23, TMEM196, CEP89, ZNF441, KCND3, PARVG, FAM90A12, CDC42BPA, FAM133A, SCEL, ST6GALNAC5, DNAAF19, CPNE8-AS1, SMIM45, CTXND1, DHFR2, ITPRID1, ERFE, CFAP141, ETFBKMT, CCDC163, CCDC198, BBOF1, VEGFD, CES4A,
PCDHGA9, ZNF726, YPEL4, IL16, PCDHGC3, GPR83, LYSMD1, GAS1, COL1A1, PCDHB11, TLE6, WDR37, PTPRG, KLHL31, PCDHA1, FOXD1, ZNF436, LOC390937, PLCXD3, SLC22A16, ATM, TAS2R5, KLHL34, LDHAL6A, CYP3A4,
COPA, TAS1R1, MPPED2, VCX3B, C7orf57, CCR8, GJD3, PRRT4, ARHGEF33, ZAN, RANBP3, PGF, REC114, ZNF773, TLR8, RERG, TACSTD2, PIGZ, ETV7, C6orf163, PEBP4, KCTD20, ENTPD2, DRD3, INPP4B,
SHISA9, SHISA8, LMOD3, SERPINA5, RPL37A, GRIN3A, CNGB3, SLC45A1, P2RX6, ZFP92, FBXL22, ABTB1, HAVCR1, TAC1, C11orf96, AQP9, AQP8, AQP7, PRSS3, CLRN1, CXCR6, PKHD1L1, GET4, ZNF783, RTBDN,
IL21R, ZSCAN10, SCX, HPX, TAC4, ZNF841, RELN, ILDR2, LMAN1L, TMEM254, ADGRL3, NAT1, HLA-G, GLT8D2, BHMT, PCSK9, PDSS2, SYT5, ADRA2B, BTG4, GOLGA8K, CCDC170, CCDC178, GCNT7, SLA,
C1orf105, CRCP, SPATA9, HLA-DQA1, OCM, EXT2, ITGB7, ARL13A, TAPBPL, AMN, GDPD3, NRP1, IP6K2, SDS, PRTN3, SCN1A, HSD11B1, MOK, ART4, SUMF1, FRMPD2, IFNE, IFNK, SMG6, SLC34A2,
LRRC34, KCNH6, FAM114A1, DISP1, REEP1, BCAS3, TRPM6, CHAD, PUM1, KCNJ13, CYP2C19, LAG3, KLHL20, LVRN, NWD2, C6orf89, ATAD3C, PLA2G15, TECTB, BTBD19, HRC, DHRSX, RDH16, C16orf54, IRX5,
PSTPIP1, MINK1, DKK2, EPS15, DEFB134, TIMP2, OR56A3, IGFBP3, IGFBP1, BRDT, GAGE10, TSNAXIP1, DIABLO, AASDH, PCDHGB2, CMTM2, PCDHGB1, HTR2B, OR56A4, LRRC36, PELO, TMEM150B, PCYOX1L, STAB2, ANKRD33,
LIG1, GP6, SYN3, USP34, CEBPZOS, KIF18A, VWC2, LASP1NB, LRMDA, TRIM4, SPRED1, RPS6KA2, SMARCD2, ADAMTS20, RB1CC1, TIMM50, CAMKMT, NXPH2, POU2F1, CILK1, COA5, ANOS1, TTC7B, ADSS2, CCDC66,
ZNF606, RYK, MAP2K6, GIT1, CXCL13, CLDN23, GP1BB, TMEM204, MYCT1, NICN1, PRKCB, ISL1, LCN15, RFX5, MASP2, FOXN3, CNTLN, TTC39A

Decreased expression (215):
THRA ERMARD PPIA C1orf115 NDUFAF4 UBALD2 CFL1 PROK2 FPGT CHST3 ANP32A HPSE2 RAB3IL1 CLPP SIVA1 SMARCA5 RANBP1 KCTD5 MTRF1 KIF23 SLC66A1 LRRIQ1 HLA-DRB1 RAD52 JPT1
IL17RE UHMK1 USP43 PABPN1 ZNF805 BCHE SNX18 MICOS10 NBPF15 RNF123 DPCD SPICE1 BTBD6 IL17RC KBTBD6 UCMA LMO1 LRRC75A MYH3 TRIM32 MICALL2 TNK1 EHD2 PELI1 CD160
RMP64 PRMT8 COL8A1 COL8A2 GCSH SERPINF1 MARCHF9 TPM2 TPM1 CALHM6 H2BC9 MYL11 ETFB HCST SNRNP25 ABCG4 CXCL3 SLCO4C1 SNX3 TBC1D7-LOC100130357 NCMAP CD1D FOSL2 LSM12 ARGLU1
LAMTOR4 ZBTB22 MPDZ CBLN1 HLA-DRA AKR1E2 TLR2 GHRHR TMEM114 FKRP PPP1CB TMEM183A SLC25A18 NTS GSPT1 TRMT61A CCM2L NPM3 SERTAD4 ADAMTS5 SLC5A9 BAALC ATP6V1D KIRREL3 TAF11
MCM10 RETSAT FLT3 PIGO RBBP9 FOXI3 ANKRD7 MTHFSD SUN2 TTYH3 G0S2 PALM3 TCEA1 HDAC11 MAMDC4 ACTB PIN4 CFAP221 ZBED1 CD81 SULT1C2 ATP6V0B NOS3 FSTL1 SMOX
SLCO2A1 SWSAP1 HPN IFFO1 INPP1 WDR91 PLCD3 RSPH9 PLA2G3 BEX1 DDIT3 ZNF512 GDPD4 YRDC KDM8 TNFRSF25 MAGEE1 ANP32E THAP1 HERC3 AMH SIDT2 ZNF263 CCDC30 GNB3
PLXNA3 SPN SSPN PLCE1 PRKX TMEM220 DPYSL4 CHRNB1 BEGAIN MMP14 VPS35 PRSS35 MFNG PRIMA1 SHISA3 CCDC160 FOXO6 CLHC1 TOMM6 BOLA1 RNF145 CDH24 MSANTD3 GPX4 REX1BD
DPYS ZNF383 HMGN3 MIF HNRNPD SLC35A4 QDPR MEA1 MED29 GAA TMEM276 TMEM65 NOP10 PHAF1 ESCO2 C19orf12 RNF20 MON1A NME9 IQUB PCSK1 MLKL RPS6KL1 CHCHD7 TRIB2
SFT2D2 ARF6 ARHGEF19 ARL4D TPRG1L FEM1B ISCU SURF1 GAREM2 UBAP2L NUMBL SRSF11 TRIM46 IGF1R B3GNT7
